Organism: Homo sapiens
Source: Enrichr library LINCS L1000 Chem Pert
Set type: genes differentially expressed after treatment with a drug or compound
Resource: https://clue.io/

Up-regulated or higher (35):
INHBE PMAIP1 F5 RBP4 E2F2 SARS1 AREG IL1B KRT19 CBS CDH1 CARS1 PRKCH H1-0 MICAL2 RUNX1 DDIT4 PSAT1 CSRP1 EGR3 STC2 G0S2 GDF15 TBC1D16 BHLHE40
PTGS2 PER2 ANXA4 FUCA1 EIF1AY TRIB3 XBP1 CHAC1 PHLDA1 COL11A1

Down-regulated or lower (38):
- ADRB2 (adrenoceptor beta 2)
- ALDH1A1 (aldehyde dehydrogenase 1 family member A1)
- ARID5B (AT-rich interaction domain 5B)
- CCND2 (cyclin D2)
- CD320 (CD320 molecule)
- CD40 (CD40 molecule)
- CDC25B (cell division cycle 25B)
- CDC42 (cell division cycle 42)
- CEP15 (centrosomal protein 15)
- CKAP4 (cytoskeleton associated protein 4)
- DEGS1 (delta 4-desaturase, sphingolipid 1)
- FABP4 (fatty acid binding protein 4)
- GALC (galactosylceramidase)
- GATM (glycine amidinotransferase)
- HEY1 (hes related family bHLH transcription factor with YRPW motif 1)
- HOMER2 (homer scaffold protein 2)
- HOXA5 (homeobox A5)
- HSPA1A (heat shock protein family A (Hsp70) member 1A)
- ITGA6 (integrin subunit alpha 6)
- KCNJ2 (potassium inwardly rectifying channel subfamily J member 2)
- KDM3A (lysine demethylase 3A)
- KLHL9 (kelch like family member 9)
- NETO2 (neuropilin and tolloid like 2)
- NFIB (nuclear factor I B)
- PEG10 (paternally expressed 10)
- SPARC (secreted protein acidic and cysteine rich)
- SPOCK1 (SPARC (osteonectin), cwcv and kazal like domains proteoglycan 1)
- SPP1 (secreted phosphoprotein 1)
- SRGN (serglycin)
- TCF4 (transcription factor 4)
- TCN1 (transcobalamin 1)
- TLR4 (toll like receptor 4)
- TNFSF10 (TNF superfamily member 10)
- TP63 (tumor protein p63)
- UBE2J1 (ubiquitin conjugating enzyme E2 J1)
- UCHL1 (ubiquitin C-terminal hydrolase L1)
- WWTR1 (WW domain containing transcription regulator 1)
- XIST (X inactive specific transcript)

Gene set: LJP006 HME1 3H-KIN001-043-0.37
